# genistein-267

Organism: Homo sapiens
Source: Harmonizome dataset CMAP Signatures of Differentially Expressed Genes for Small Molecules
Set type: small molecule perturbation
Association: gene-small molecule associations by differential expression of gene following small molecule perturbation
Measurement: gene expression by microarray

Increased expression (98):
ABLIM3 ADAM22 ADAP1 ALDH2 APBA2 ARHGEF28 ARMH3 ATXN8OS BTD CACNG4 CEP63 CHPF2 CLEC4E CPSF1 CST5 CYP2B7P DXO DYRK4 E2F1 ERCC1 ESR2 FCGR1BP FGFR2 FH FRMD1
FSD1 FXR2 GADD45B GEMIN4 GFOD2 H2BC5 HGSNAT HSP90B1 HSPA4 IDH3G IFI27 ITFG2 LAMA3 LIAS MED1 MON1B MPPE1 MRNIP MZF1 N4BP1 NDUFA7 NFAT5 NOP16 NRGN NUDT2
NUP42 NVL OAZ3 PARVA PCYT1B PECR PIAS4 PIN1 PITPNA PLEC PLEKHG3 PLGRKT PLIN2 POGLUT1 PPARD PPIL2 PRKD3 PRMT7 PTGDS PYCR3 RASSF7 RNF24 RNFT2 RUNX1 SAFB
SGK1 SH3BP2 SHMT2 SLC1A7 SLC24A1 SNRNP35 SURF2 TBL1X TFE3 TIMM44 TOB2 TRAFD1 TRAK1 TTLL4 UBE4B VRK3 WDR13 WDR18 WDR48 WHR1 ZNF335 ZNF446 ZNF668

Decreased expression (98):
CLCA1, SYNDIG1, SULT4A1, MS4A6A, PRG3, BNC2, SCNN1G, MALL, PAK3, PCOTH, OR2C1, COBL, HLA-J, LIG4, SKI, MAGEC2, FGF16, PSG7, APBB1IP, GNB1L, TNFSF8, AMT, CA11, HOXB1, TGM3,
CNTFR, ART4, SPIB, DGCR5, ARSF, PSAT1, SRD5A2, SMO, PACS1, JAM2, TGM5, TSPAN32, PLCD1, MT4, MYBPC3, KDM5D, DRP2, PIEZO2, KIR3DL1, KRT6A, KLRK1, IHH, KRT75, TANC2, FOXF2,
OLFML2A, LEFTY2, MOB3B, VTCN1, HOPX, EGLN3, MLXIPL, ECM2, EMID1, GJC1, ALPK1, MAGEC1, FOLR2, SLC6A16, FAM153A, ZNF747, TSPAN7, GUCA1B, CHRNB2, C3AR1, ZDHHC11, OR7A17, CRYAB, KLHL11, NPY4R,
RHOH, KLRB1, CD48, ZFR2, EPN1, CBX4, SLC28A1, EAF2, CRMP1, DSE, NPPA, BTF3P12, LINC00339, SLC38A3, ALOX15B, IL12RB1, CDK3, CA6, NCKAP1L, SLC34A2, LPAR3, LIM2, HSPB3
